2-Nitroanisole-740 mg/kg in CMC-Rat-Kidney-1d
Rattus norvegicus, Enrichr library DrugMatrix

Set type: genes differentially expressed in rat or human cells and tissues after a compound
Resource: https://ntp.niehs.nih.gov/drugmatrix/

Up-regulated or higher (298):
Abcc4 Acaa1b Acaa2 Acadl Acads Acadvl Acox1 Acp2 Acsl1 Adh1c Adtrp Agpat1 Agtrap Ahcy Ak3 Ak4 Akr1b15 Akr7a3 Aldh6a1 Amacr Ankrd46 Anp32a Apcs Apoe Araf
Arrdc1 Aspa Atp5f1c Atp5mc2 Atp5mf Atp5po Bach1 Bdh2 Bpnt1 Bri3 Btbd2 C1qbp Ca2 Canx Ccn2 Ccng1 Cd63 Ces1c Cfl1 Chchd3 Chd1l Chdh Chpt1 Cisd3 Cldn3
Clta Cmbl Cmpk1 Cox5a Cpt1a Crat Cryab Csad Csf2rb Csrp1 Cth Ctsd Cubn Cyb5a Cyb5b Cyp1a1 Cyp2e1 Cyp4a8 Cyp4f6 Decr1 Dgat2 Dgkg Dlat Dnaja2 Dnajc3
Dpp4 Dynll2 Echdc2 Echs1 Eci3 Ehhadh Elovl1 Enpep Enpp3 Epcam Ephx1 Ephx2 Eps8 Etfb Ezr Fah Fbp1 Fh Fhl1 Fkbp5 Fmnl1 Fmo3 Folr1 Ftcd G6pc1
Gadd45a Galm Galnt2 Gamt Gchfr Gclc Gclm Gdi2 Ggh Gldc Glul Glyatl2 Gnmt Gnpnat1 Gpx2 Gsr Gss Gsta2 Gstm1 Gsta3 Gstp1 Gstt1 Gstt3 Haao Hacl1 Hadhb
Herpud1 Hmga2 Hmox1 Hoga1 Hpn Hsd17b10 Hspa5 Hspb6 Id1 Idh3g Igfbp3 Il33 Irak1 Isca1 Itgb1 Ivns1abp Jade1 Kcna2 Khk Kiaa1191 Klf15 Klf9 Kmo Kmt2b Lamp2
Larp4b LOC103690178 LOC120102456 Lrpap1 Macrod1 Mcrip2 Me1 Mfn1 Mgll Mgp Mgst1 Mif Mpp1 Mpst Mrps9 Mtarc1 Mtarc2 Napa Nat8f3 Ndel1 Ndrg1 Ndufa10l1 Ndufa3 Ndufb11 Ndufs2
Nedd4l Nherf1 Ninj1 Nipsnap1 Nit1 Nit2 Nop10 Nop53 Nqo1 Nr0b2 Nr1h3 Nudc Olfml1 Pabir1 Palm2akap2 Pbld1 Pck1 Pdk2 Pex11a Pgam1 Pgk1 Pgrmc1 Plekhb2 Plpbp Pmpca
Pnpla2 Popdc2 Ppcs Ppfia4 Ppm1a Ppp1r1b Ppp3r1 Prdx1 Prodh1 Prodh2 Psmd11 Psmd3 Ptcd3 Ptpa Pxmp4 Rab11b Rad23b Rapgef5 Rarres2 Retsat Rfk RGD1564906 Rhoa Rin2 Rnasek
Rnf181 Rpl10 Rpl29 Rps17 Rps3a Rps8 Selenbp1 Sgta Shmt2 Slc13a2 Slc17a5 Slc22a12 Slc22a18 Slc22a5 Slc25a10 Slc25a20 Slc25a3 Slc25a33 Slc27a2 Slc2a2 Slc38a3 Slc48a1 Slc6a18 Slc7a7 Slc7a9
Slco1a1 Slpi Sod2 Srxn1 Stard10 Stradb Suclg1 Sult1a1 Sult1c2a Tacr1 Taldo1 Thnsl2 Tmbim6 Tmcc2 Tmed10 Tmed2 Tmem150a Tmem205 Tmem252 Tomm20 Tprkb Tpsb2 Tpt1 Tsc22d1 Tsc22d3
Tsku Tst Txnip Ube2b Ubqln1 Ugdh Ugp2 UGT1A6 Ugt2b15 Ugt2b7 Unc5a Upb1 Uqcrh Use1 Uso1 Usp2 Vmp1 Wdfy1 Zc3h15-ps3 Zfp354a Zfp638 Zwint

Down-regulated or lower (302):
Aadat, Abca2, Abhd17c, Acadm, Acsm2, Acss2, Acy1, Adamts1, Adora3, Adss2, Akr1a1, Akr1b1, Ankmy2, Ankrd10, Anp32e, Anpep, Anxa1, Apoo, Arf4, Arl2bp, Arpc1a, Atp1b1, Atp5f1a, Atp5mc1, Atp5mc3,
Atp6ap2, Atp6v0e2, Atp6v1a, Atp6v1c1, Babam2, Banf1, Bckdhb, Bckdk, Bkgd, Bnip3l, Btbd1, Btf3, C18h18orf32, Calb1, Calm2, Calm3, Ccni, Cd74, Cdc42, Cdc50a, Cdh1, Cdipt, Cdkn1c, Cela1, Cggbp1,
Chmp5, Chst10, Churc1, Ciapin1, Clcnka, Cltrn, Cnot2, Cog2, Col4a5, Col6a3, Comt, Copa, Cops4, Cops6, Cops9, Cox7b, Crtap, Cstb, Ctnnal1, Ctsh, Ctsl, Cx3cl1, Cxcl12, Cxxc5, Cycs,
Ddx6, Defb1, Dio1, Dlc1, Dnpep, Dpp7, Dram2, Dus1l, Dusp7, Eif4g2, Eif5, Eln, Ermp1, Ethe1, Faap24, Fads1, Fahd2a, Fam91a1, Fbln5, Fbxo9, Flna, Fos, Fth1, Fundc1, Fxyd2,
G0s2, Gatm, Gbe1, Gng13, Gpm6a, Gpx3, Grhpr, Gucy1b2, H1f0, Hadh, Hao2, Hbs1l, Hexa, Hk1, Hmgn1, Hmgn3, Hnrnpk, Hnrnpm, Hsbp1, Hsd11b2, Hspa4, Hspe1, Iah1, Ibsp, Igfbp5,
Immt, Itpa, Kank1, Kat2b, Kifc1, Krt7, Lactb2, Lage3, Lamp1, Laptm4b, Ldha, Ldhal1, Lgals3bp, LOC100910973, LOC302085, LOC690109, Lrp2, Maf1, Mal2, Manba, Map4k3, Marchf6, Marcks, Mat2b, Mavs,
Mccc1, Mpc1, Mpnd, Mrfap1, Mrpl15, Mrpl16, Mrpl28, Mrpl41, Mrpl52, Mrpl53, Mrps23, Mrps25, Mrps33, Mrps7, Mtmr10, Mtmr11, Mxd4, Myh9, Ncbp1, Ndufa5, Ndufb5, Nedd8, Nek7, Nfe2l2, Cbfb,
Nid2, Nlgn2, Nme2, Npc2, Nptxr, Nrep, Nudt16l1, Oplah, Osgin1, Pacc1, Pah, Papss1, Park7, Pawr, Pcbp1, Pcolce, Pdgfa, Pfdn5, Pitpnb, Pkig, Pklr, Plcg1, Plpp2, Plpp3, Pole4,
Ppfibp1, Prkd3, Proc, Prph, Psat1, Psmb3, Psmd2, Psph, PTHR1, Pttg1ip, Pyroxd2, Rab29, Ran, Ranbp1, Rbbp7, Rbis, RGD1561181, Rhoc, Rhot1, Rnf5, Rpl12, Rpl23, Rpl32, Rpl6, Rps11,
Rps19, Rps20, Rps6, Rraga, RT1-Da, Rtl8a, S100a1, S100a16, S100a4, Sc5d, Sdcbp, Sdhd, Selenof, Selenop, Septin4, Sert1, Sf3b2, Sfrp2, Sft2d2, Skap2, Slc16a1, Slc22a1, Slc25a30, Slc31a2, Slc38a2,
Slc3a1, Slc4a4, Slc6a8, Smad5, Snrnp27, Snw1, Sostdc1, Sparc, Spon1, Spp1, Spp2, St3gal6, Stmn1, Sub1, Tagln, Tagln2, Tbca, Tceal9, Tff3, Tgm2, Tgoln2, Tmem14c, Tmem183a, Tmem256, Tmem50a,
Tmlhe, Tmpo, Tnc, Tpcn1, Trappc2, Trim35, Tspan12, Tspan3, Tubb4b, Tubb5, Txndc15, Tyrobp, Uap1l1, Uba2, Uhrf2, Umod, Vdac2, Vps29, Washc3, Wbp2, Wfdc2, Wls, Xpo7, Ywhah, Zfand6,
Zfp36l1, Zfx
